Gene list: CRCGN015_MCF10A.WT.HP_24H:A06
Species: Homo sapiens
Database: Harmonizome dataset Carcinogenome Chemical Perturbation Carcinogenicity Signatures
Description: DMSO perturbation at 24 h in MCF10A.WT.HP (Carcinogenome)
Set type: small molecule perturbation
Association: gene-small molecule perturbation associations by differential expression of gene following small molecule perturbation
Measurement: gene expression by L1000 assay

Increased expression (72):
MAMLD1 GPER1 FGFR4 CAPN1 LOC107985101 CASP10 FBXL12 WDR7 NLGN4X SMIM40 SLC25A14 CNPY3 NBEA WIF1 SCN2A MRPL11 COMP SOX17 RAB36 MEP1B REG1B MTM1 MATN2 SLC6A12 XDH
ZFTA KCNMB1 CASP5 ZNF34 DCAF4 TNMD CYP2C19 ZG16 CCL15 LEP ACVR2B TXNL1 S1PR1 HLA-DRA PCSK5 STS CRYBB3 ISYNA1 CRLF2 AMHR2 TBXA2R DPT FBXL7 RUNDC3B DHDDS
CDHR2 WNT6 GUCA2A PLIN1 GBX1 GJA4 MAP3K11 GPA33 TNFSF8 GIMAP6 MUC2 TKFC NEUROG1 PIGR SART1 CLCN2 NOTCH4 GNG13 BMP3 CGRRF1 NCS1 WSCD1

Decreased expression (24):
- ETFB (electron transfer flavoprotein subunit beta)
- OXA1L (OXA1L mitochondrial inner membrane insertase)
- TARBP1 (tRNA guanosine 2 -O-methyltransferase TARBP1)
- FABP5 (fatty acid binding protein 5)
- ADI1 (acireductone dioxygenase 1)
- KDM3A (lysine demethylase 3A)
- RNF167 (ring finger protein 167)
- CD81 (CD81 molecule)
- MSN (moesin)
- MSMO1 (methylsterol monooxygenase 1)
- WASHC4 (WASH complex subunit 4)
- DNAJA3 (DnaJ heat shock protein family (Hsp40) member A3)
- GABARAP (GABA type A receptor-associated protein)
- DECR1 (2,4-dienoyl-CoA reductase 1)
- TKT (transketolase)
- HOPX (HOP homeobox)
- RTRAF (RNA transcription, translation and transport factor)
- CAB39 (calcium binding protein 39)
- SPARC (secreted protein acidic and cysteine rich)
- GNL3 (G protein nucleolar 3)
- ISCU (iron-sulfur cluster assembly enzyme)
- MEMO1 (mediator of cell motility 1)
- BASP1 (brain abundant membrane attached signal protein 1)
- PRKAG1 (protein kinase AMP-activated non-catalytic subunit gamma 1)
